Gene list: CPC016 A549 6H-trichostatin a-10.0
Species: Homo sapiens
Database: Enrichr library LINCS L1000 Chem Pert
Set type: genes differentially expressed after treatment with a drug or compound
Resource: https://clue.io/

Up-regulated or higher (127):
NOTCH1, NR4A3, ELK1, EIF4B, ALAS1, NPAS1, CEP72, DNAH3, HMOX2, OLFML2B, PATJ, COPZ2, EDA, PLPP1, ARIH1, ANGEL2, IGFBP1, DCAF11, RETREG2, CLEC16A, TEDC2, DSN1, TAOK2, APBA1, AHCYL2,
MRM1, C1orf35, CA5BP1, RASA1, MCOLN1, AAK1, CBX1, ACOX3, PRDX3, MAP3K4, GNAI3, SDHAF3, VCAM1, RELB, GRK6, MZF1, P2RY2, CDKN2A, NPY, CREG1, COPS7B, NR0B2, NR0B1, ADD3, AKR1C2,
ATP6V0A2, CRISP1, IDH3A, IGHM, CCNA1, HTR5A, NSG2, KCNMA1, CCKBR, LHFPL6, DHRS12, H2AX, CCNA2, AP3S2, HSPA1L, NEU2, PAGR1, TAF9B, CYP51A1, ATXN2L, FZD1, GJB5, COL4A3, ATXN10, CNOT8,
STX1A, PPIA, DNTTIP2, JAG2, IFI44L, CRH, RBCK1, CASQ2, BUB1, P2RY14, CSNK1G2, THRA, GHR, COPS8, ADAP1, FAH, NRF1, SLC14A2, CNOT3, GFAP, AOX1, BAX, ARHGAP11A, DNMT3L, GTF2H3,
MICOS10P1, PPP3CB, ACOX1, APBB2, BNIP3, P4HTM, PPFIBP2, MELK, EPOR, NFIB, REX1BD, CYP2E1, HBS1L, KLHL35, DST, KCNK10, IFNGR1, IL22RA1, COL1A1, EMG1, BHMT2, DMWD, FAM53B, ALDOB, CAPN9,
ZNF329, APOE

Down-regulated or lower (88):
FDFT1, TMCO1, GNPDA1, CNPY2, CDKN1C, CRHR2, EIF1AX, RPAP1, CALY, FAM13A, EHD1, GOLPH3, FAM234B, B3GALT1, TMEM258, APEH, LPGAT1, CRY2, BECN1, APBB2, DMAC2L, APOB, AKIRIN2-AS1, AASDHPPT, DBP,
BNC2, MPP3, ADM, GHITM, CDK5RAP3, CCL5, ARHGAP25, FBXO11, CLN5, ATXN1, DNAJC4, BCR, DAXX, EHMT1, PRR15L, MTCL1, CLDN7, ASMT, ALX3, XBP1, RFX5, SH3BP5, ERLIN1, BMP4, AK2,
NUS1P3, NIPSNAP1, AKTIP, AKR1A1, ALDH3A1, JMJD6, CHMP1B, ATRX, DEGS1, BHLHE40, ZSCAN12, HIP1R, C11ORF48, DIAPH1, CCDC40, BBIP1, BMP6, ERAP1, ALDH3A2, RAC2, USP14, CTRB2, ERGIC3, IL21R, MYO1F,
BAHCC1, DNAH17, CHD3, TSPAN4, NOC2L, TSKU, CHIC2, ACSBG1, AKR1C1, CDHR1, RECK, CGGBP1, ALDOB
